LY-294002-401
Homo sapiens, Harmonizome dataset CMAP Signatures of Differentially Expressed Genes for Small Molecules

Set type: small molecule perturbation
Association: gene-small molecule associations by differential expression of gene following small molecule perturbation
Measurement: gene expression by microarray

Increased expression (100):
- RNMT (RNA guanine-7 methyltransferase)
- DGCR11 (DiGeorge syndrome critical region gene 11)
- SLC4A4 (solute carrier family 4 member 4)
- ACVR1B (activin A receptor type 1B)
- ACSL6 (acyl-CoA synthetase long chain family member 6)
- FN1 (fibronectin 1)
- SLC45A2 (solute carrier family 45 member 2)
- ADH6 (alcohol dehydrogenase 6 (class V))
- KIFAP3 (kinesin associated protein 3)
- FAM149B1 (family with sequence similarity 149 member B1)
- INA (internexin neuronal intermediate filament protein alpha)
- DCSTAMP (dendrocyte expressed seven transmembrane protein)
- PLIN2 (perilipin 2)
- CYP46A1 (cytochrome P450 family 46 subfamily A member 1)
- KLHL28 (kelch like family member 28)
- OR52A1 (olfactory receptor family 52 subfamily A member 1)
- SPART (spartin)
- FBXO41 (F-box protein 41)
- TRPM2 (transient receptor potential cation channel subfamily M member 2)
- GOSR2 (golgi SNAP receptor complex member 2)
- DEFA4 (defensin alpha 4)
- PRSS3 (serine protease 3)
- BMP8B (bone morphogenetic protein 8b)
- OAS3 (2'-5'-oligoadenylate synthetase 3)
- MYO15B (myosin XVB)
- KLHL24 (kelch like family member 24)
- SERHL2 (serine hydrolase like 2)
- LRRC23 (leucine rich repeat containing 23)
- MST1 (macrophage stimulating 1)
- SLC23A2 (solute carrier family 23 member 2)
- RAB11B (RAB11B, member RAS oncogene family)
- CA6 (carbonic anhydrase 6)
- B3GALT4 (beta-1,3-galactosyltransferase 4)
- OR12D3 (olfactory receptor family 12 subfamily D member 3)
- AMPH (amphiphysin)
- MAGEA5P (MAGE family member A5, pseudogene)
- EIF2AK1 (eukaryotic translation initiation factor 2 alpha kinase 1)
- HMX1 (H6 family homeobox 1)
- SEMA3B (semaphorin 3B)
- PTGDS (prostaglandin D2 synthase)
- FLOT1 (flotillin 1)
- FEZ1 (fasciculation and elongation protein zeta 1)
- IL2RG (interleukin 2 receptor subunit gamma)
- EFEMP2 (EGF-like fibulin extracellular matrix protein 2)
- CD82 (CD82 molecule)
- CHD2 (chromodomain helicase DNA binding protein 2)
- N4BP2L1 (NEDD4 binding protein 2 like 1)
- IFNA4 (interferon alpha 4)
- MAS1 (MAS1 proto-oncogene, G protein-coupled receptor)
- WNT2B (Wnt family member 2B)
- MYOG (myogenin)
- FOLR2 (folate receptor beta)
- ESR2 (estrogen receptor 2)
- TCP11 (t-complex 11)
- CCPG1 (cell cycle progression 1)
- TYMP (thymidine phosphorylase)
- HOXB1 (homeobox B1)
- HAP1 (huntingtin associated protein 1)
- MAGEB2 (MAGE family member B2)
- PIK3IP1 (phosphoinositide-3-kinase interacting protein 1)
- CLCN6 (Cl-/H+ antiporter 6)
- PMEPA1 (prostate transmembrane protein, androgen induced 1)
- SSTR2 (somatostatin receptor 2)
- DDX52 (DExD-box helicase 52)
- USF2 (upstream transcription factor 2, c-fos interacting)
- PROP1 (PROP paired-like homeobox 1)
- CRYAB (crystallin alpha B)
- SPON1 (spondin 1)
- RGSL1 (regulator of G protein signaling like 1)
- MASP1 (MBL associated serine protease 1)
- NUDT2 (nudix hydrolase 2)
- CD6 (CD6 molecule)
- FGL1 (fibrinogen like 1)
- MIR9-1HG (MIR9-1 host gene)
- MS4A6A (membrane spanning 4-domains A6A)
- CD8B (CD8 subunit beta)
- PAPPA (pappalysin 1)
- C8B (complement C8 beta chain)
- ELK1 (ETS transcription factor ELK1)
- CCL18 (C-C motif chemokine ligand 18)
- ABHD18 (abhydrolase domain containing 18)
- DUS2 (dihydrouridine synthase 2)
- SAG (S-antigen visual arrestin)
- GREM1 (gremlin 1, DAN family BMP antagonist)
- LINC01558 (long intergenic non-protein coding RNA 1558)
- LRCH4 (leucine rich repeats and calponin homology domain containing 4)
- ZNF460 (zinc finger protein 460)
- TLL2 (tolloid like 2)
- LTBP4 (latent transforming growth factor beta binding protein 4)
- NMNAT2 (nicotinamide nucleotide adenylyltransferase 2)
- EGR1 (early growth response 1)
- COPZ2 (coat protein complex I subunit zeta 2)
- ULK2 (unc-51 like autophagy activating kinase 2)
- TRAC (T cell receptor alpha constant)
- LIMS2 (LIM zinc finger domain containing 2)
- SYNDIG1 (synapse differentiation inducing 1)
- ELK3 (ETS transcription factor ELK3)
- CD5 (CD5 molecule)
- ADRA2B (adrenoceptor alpha 2B)
- CD86 (CD86 molecule)

Decreased expression (100):
- ADGRB2 (adhesion G protein-coupled receptor B2)
- ADORA2B (adenosine A2b receptor)
- ADRA2C (adrenoceptor alpha 2C)
- ANKRD40 (ankyrin repeat domain 40)
- ARHGAP45 (Rho GTPase activating protein 45)
- ASPSCR1 (ASPSCR1 tether for SLC2A4, UBX domain containing)
- ATXN2 (ataxin 2)
- BRINP2 (BMP/retinoic acid inducible neural specific 2)
- BRINP3 (BMP/retinoic acid inducible neural specific 3)
- C4BPA (complement component 4 binding protein alpha)
- CDC45 (cell division cycle 45)
- CDK3 (cyclin dependent kinase 3)
- CHML (CHM like Rab escort protein)
- CLDN17 (claudin 17)
- CORT (cortistatin)
- CRY1 (cryptochrome circadian regulator 1)
- CWF19L1 (CWF19 like cell cycle control factor 1)
- DAGLA (diacylglycerol lipase alpha)
- DCLRE1A (DNA cross-link repair 1A)
- DDA1 (DET1 and DDB1 associated 1)
- DOK3 (docking protein 3)
- EHD3 (EH domain containing 3)
- ENDOG (endonuclease G)
- EXOSC10 (exosome component 10)
- EYA3 (EYA transcriptional coactivator and phosphatase 3)
- FLVCR2 (FLVCR choline and putative heme transporter 2)
- FOXD1 (forkhead box D1)
- FOXRED2 (FAD dependent oxidoreductase domain containing 2)
- FSD1 (fibronectin type III and SPRY domain containing 1)
- GDF3 (growth differentiation factor 3)
- GMEB1 (glucocorticoid modulatory element binding protein 1)
- GMIP (GEM interacting protein)
- GNAI2 (G protein subunit alpha i2)
- GPR19 (G protein-coupled receptor 19)
- IFT81 (intraflagellar transport 81)
- IGF2BP2 (insulin like growth factor 2 mRNA binding protein 2)
- IL25 (interleukin 25)
- IL4R (interleukin 4 receptor)
- ITPKB (inositol-trisphosphate 3-kinase B)
- KBTBD4 (kelch repeat and BTB domain containing 4)
- KIF20B (kinesin family member 20B)
- KIR2DL3 (killer cell immunoglobulin like receptor, two Ig domains and long cytoplasmic tail 3)
- KREMEN2 (kringle containing transmembrane protein 2)
- LGMN (legumain)
- LMTK1 (lemur tail kinase 1)
- LTBP3 (latent transforming growth factor beta binding protein 3)
- MAGOHB (mago homolog B, exon junction complex subunit)
- MDK (midkine)
- MINDY3 (MINDY lysine 48 deubiquitinase 3)
- MTRF1 (mitochondrial translation release factor 1)
- MYBL2 (MYB proto-oncogene like 2)
- NACC2 (NACC family member 2)
- NCS1 (neuronal calcium sensor 1)
- NKAIN1 (sodium/potassium transporting ATPase interacting 1)
- NOL6 (nucleolar protein 6)
- NRGN (neurogranin)
- OLFML2A (olfactomedin like 2A)
- OPA3 (outer mitochondrial membrane lipid metabolism regulator OPA3)
- P2RX1 (purinergic receptor P2X 1)
- P2RY2 (purinergic receptor P2Y2)
- PAK1IP1 (PAK1 interacting protein 1)
- PCDHB12 (protocadherin beta 12)
- PES1 (pescadillo ribosomal biogenesis factor 1)
- PGBD5 (piggyBac transposable element derived 5)
- PHLDA2 (pleckstrin homology like domain family A member 2)
- PTK6 (protein tyrosine kinase 6)
- RAB23 (RAB23, member RAS oncogene family)
- RAB8B (RAB8B, member RAS oncogene family)
- RAD54L (RAD54 like)
- RAI14 (retinoic acid induced 14)
- RNF121 (ring finger protein 121)
- RORC (RAR related orphan receptor C)
- RPS17P5 (ribosomal protein S17 pseudogene 5)
- RPS4Y1 (ribosomal protein S4 Y-linked 1)
- SGK1 (serum/glucocorticoid regulated kinase 1)
- SLC2A6 (solute carrier family 2 member 6)
- SLC2A8 (solute carrier family 2 member 8)
- SMYD5 (SMYD family member 5)
- SNCB (synuclein beta)
- SPINK4 (serine peptidase inhibitor Kazal type 4)
- STARD8 (StAR related lipid transfer domain containing 8)
- TBXT (T-box transcription factor T)
- TCEA2 (transcription elongation factor A2)
- TCIRG1 (T cell immune regulator 1, ATPase H+ transporting V0 subunit a3)
- TEDC2 (tubulin epsilon and delta complex 2)
- TFAP4 (transcription factor AP-4)
- TIMM22 (translocase of inner mitochondrial membrane 22)
- TMEM127 (transmembrane protein 127)
- TMEM53 (transmembrane protein 53)
- TRAF2 (TNF receptor associated factor 2)
- TTR (transthyretin)
- UTP3 (UTP3 small subunit processome component)
- WDR13 (WD repeat domain 13)
- WDR18 (WD repeat domain 18)
- WDR46 (WD repeat domain 46)
- WDR91 (WD repeat domain 91)
- WT1-AS (WT1 antisense RNA)
- WWC2 (WW and C2 domain containing 2)
- ZFP36 (ZFP36 zinc finger CCCH-type)
- ZNF701 (zinc finger protein 701)
